Gene list: SR-95531-1316
Species: Homo sapiens
Database: Harmonizome dataset CMAP Signatures of Differentially Expressed Genes for Small Molecules
Set type: small molecule perturbation
Association: gene-small molecule associations by differential expression of gene following small molecule perturbation
Measurement: gene expression by microarray

Increased expression (97):
ARFRP1, ASPSCR1, BAHCC1, BBS7, BCL11A, BCL2L1, BLVRA, BUB1, CAMKMT, CDCP1, CHML, CHMP6, CLGN, CTSL, DDR1-DT, DENND1A, DLGAP4, DMAC2L, DUSP1, EPS15L1, FCMR, FUZ, GIMAP6, GK3, GTF3C4,
HEMK1, HERC3, HGF, HIF1AN, HIPK3, HK2, HLA-DMA, HSPA4, ICOSLG, IL11RA, IL24, IRF8, KCTD2, LAIR2, LAMP5, LGR4, LILRB3, LPAR1, LRFN4, NADK, NPRL3, NRCAM, OR7E156P, PDLIM7, PHLDA1,
PLCB3, PMFBP1, PMM2, PYCR1, QTRT1, RBKS, RCAN1, ROCK2, RPAIN, RPL13P5, RRN3P1, RTL10, SERPINB10, SIGMAR1, SLC10A1, SLC19A1, SLC27A2, SLC30A5, SRR, ST8SIA4, STARD13, STAT5A, STK16, TAB1, TCN1,
TCOF1, TEC, THBS1, TNFAIP6, TRA, TRAF1, UBE2G2, UBE3A, UPB1, USF2, VCAN, VDAC3, VNN2, WT1, XAF1, ZDHHC17, ZMYM6, ZMYND8, ZNF37BP, ZNF473, ZNF668, ZSCAN12

Decreased expression (99):
DNAL4 PLEKHM2 GNG11 MOGS GCH1 CBY1 THBS3 ANKRD13C-DT GPR65 ADA2 AKTIP RBL1 BTBD18 TCEA2 SAP30L GSTM2 MYBL1 DYNC2H1 NR1H3 TOLLIP EPHB6 BICRA CLCN6 BATF HPSE
CDK3 DHX16 MAGOHB DVL1 FHIT ST3GAL5 NT5M HS1BP3 IRX5 ZNF350 ECHDC2 CCT6B GBF1 ZMAT5 PTTG3P C6orf47 FOSB NMB PLS1 NINJ1 LMAN2L ZBTB3 DYRK3 EXD2 PHC1
OGDH BAD CNNM3 ARMC6 MBD5 CBX7 C5AR1 APOBEC3C UBQLN4 GRAMD1B ZNF506 SYNJ2BP RPL23AP7 USB1 C1orf35 CEP97 INPPL1 POLH RGL1 BRMS1 ERCC6L GPN2 LIMD2 SLC25A10 HYAL3
ZDHHC18 STAG3 CINP MED15 PLEKHA5 SLC25A22 CPPED1 SMA4 COL9A2 MINDY1 ZNF222 DHRS9 TJP2 ANO10 C8orf44 AHDC1 PKN1 ALPK1 RNF25 MYO19 UBE2NL RHOBTB1 LHFPL6 DNMT3B
